HDAC3 (DataSet_03_114)
Homo sapiens, KnockTF

Method: differential expression after knockdown or knockout of a transcription factor or cofactor; direction is not given

Most changed genes, in the source's order (500):
CMPK2, IFIT3, RTP4, TRIM22, IFIT2, MX2, XAF1, IFI44L, SAMD9, HERC5, IFIT1, LAMP3, OAS2, PSMB9, PSMB8, TAP1, OASL, BATF2, PARP9, OAS1, UBE2L6, NMI, PARP12, DDX60, USP18,
TRANK1, NELL2, ISG20, IFI44, IFI27, SP110, CCL5, SHFL, IRF7, DDX60L, ZNFX1, IFI35, OAS3, IFIT5, SAMHD1, COXFA4L3, GBP3, HDAC3, PNPT1, RIGI, PSENEN, EGR2, IFITM1, H4C8, MIR4313,
MX1, SCUBE2, CD34, BST2, AKR1C3, HS3ST3A1, IFIH1, RSAD2, NFKBIZ, CRISPLD1, STING1, ISG15, CCR10, PCP4, GBP1, DTX3L, CXCR4, ASCL1, PARP14, FZD6, CLIC3, FGF13, YPEL3, CHIC2, NEBL,
TAP2, PLSCR1, RLN2, HMCN1, RUNDC3B, CHAC1, TXNDC16, SCN4A, RND1, TRIM56, MDK, ID2, MLKL, HSD17B11, AGR3, GRHL3, PCSK2, TMEM151A, RAMP3, KLHDC7B, HPDL, TRIM23, IL4I1, STAT1, LRP8,
CALCR, SLC26A6, SNX16, SNPH, PKIB, MUCL1, STRADB, FHL1, MEIG1, APOD, BIK, KRT6A, NUMB, ERBB2, ADCY8, TBCCD1, LRP4, DNAJC17, VAV3, H3C6, VGF, NR1D2, COMMD8, NCEH1, CD14,
WARS1, TNFRSF21, ORC1, EIF2AK2, STT3A, OR14J1, TEX44, YPEL2, ZCCHC2, SERTAD3, GPR158, HSPA2, TFF3, C20orf96, CARINH, LGALS3BP, HLA-B, CLGN, TOPORS, MYD88, NUDT18, C6orf141, ZNF354B, PMM2, IQCC,
RAI14, PPIL4, ZBTB41, GDAP1, MARCKS, HERC6, PPRC1, ZSWIM4, PLPPR3, TDRD7, CST5, RB1CC1, GPR87, APOLD1, PUS7, UBE2DNL, ADPRS, EFCAB7, ADAMTSL2, USP51, MAP3K14, BNIP3L, SASH1, TNFRSF13C, RIN1,
AQP9, CD55, CCNJL, RRAGB, RBM43, FLNA, ELOVL7, TRIM21, CST1, SUDS3, PHF11, EGR1, MYO5C, ADAR, VASP, GPNMB, KBTBD4, PLEKHA4, PLRG1, SPDYE2, FABP5, ZDHHC20, RRM2B, ADAM2, PPIP5K2,
PARP3, SLC7A11, MMP9, NANP, STAC, ZNF618, SLC38A6, KCNE4, IFITM3, SLC39A7, PSMB10, PEX13, CDX2, LHX1, DNM1, IFITM2, ATOH1, ADK, LYSMD2, TCEAL1, POLQ, CTF1, SLC37A2, P2RX5, UGT2B15,
IL20, SDHAF4, EPHB6, FAM107B, IMMP1L, SOX11, MACC1, CENPQ, SYBU, HNRNPL, TET1, ENDOD1, ANKRA2, CXCL16, RRS1, ERO1B, CYP11B2, PCK2, P3H4, EMILIN3, STC2, TRIM14, MAFB, APOL2, HERC2,
ODAD1, MAGEA10, RASSF2, LELP1, BNIPL, TRIM5, PLEKHH1, EVPL, ZNF644, LDHC, CCDC77, NAALADL1, GEMIN5, ZBTB6, CACNA2D2, PHOSPHO2, NKAIN1, ZNF566, AFAP1L2, PLEC, MATCAP1, CNMD, MBIP, AGAP4, H3C2,
GABBR2, CCR1, TRIM26, ARHGAP27P1, BEX4, PELP1, RNF43, GPX3, HLA-C, ZC3HAV1, RCVRN, BYSL, ADIPOR1, ME2, KIF18A, ELOVL2, APOL1, RELN, SULF1, IGFBP3, ABCA11P, RBM41, GABARAPL2, ANKRD35, SECTM1,
SUMF2, RYK, CCDC142, CHRNA5, PGLYRP2, KLC2, CEMP1, CCL16, SERPIND1, CNOT8, ABCD1, H2AC6, RBM4, COL4A5, MAK16, THOC6, FSCN2, H1-2, ARPC4, PLPP7, DSCR8, EPHX4, PHOX2B, CAV1, MLN,
IGF1R, BACE2, NBEA, PRDM12, GPRC6A, TMEM140, PRMT3, CDC23, SEPSECS, MOV10, TAS2R5, TMEM91, ZBTB12, NAT10, TWIST1, CCDC137, PRDX5, ZNF324B, GPR31, HDX, LRRC37BP1, LDHAL6A, WHAMM, CCNG2, ELAPOR2,
FAAH2, ARHGEF25, KLHL24, SP100, NOP2, RAVER1, SHPK, EXTL2, ZDHHC13, BSN, PFAS, FANK1, BAG4, CARNMT1, FUT8, AMPD2, LOC200772, HAAO, ANP32E, WASF1, TMEM120A, HEATR5A, BEGAIN, KBTBD11, C9orf78,
P2RY6, GHR, GAL3ST1, CASP7, POC1B, PRPS2, CELP, TMEM158, IZUMO2, MCOLN1, TLCD3A, ALDH6A1, NOLC1, P2RX1, TMEM106C, CCDC86, BRCA2, PYY2, PCDHB11, C9orf152, HMGB3, ZNF137P, RPS6KL1, FNDC7, MBOAT1,
CCR3, DISP2, HIBADH, PPP4C, ZNF671, ARHGEF6, FRAT1, CALB2, SOAT2, MMP13, PYCARD, TIMP3, PRKX, MSLN, RRAS, LOC388942, SLC7A5, ZNF776, CXCL10, PLEKHO1, LAD1, NFKB1, SMO, SYTL4, FXYD7,
TTK, MEPE, EDARADD, OR7E156P, STYX, DHRS11, GPR150, GUSB, PAPSS2, SACK1E, PKIA, LCLAT1, ZNF785, AQP11, SBSN, B3GNT9, TRAM1L1, RBM38, GPR25, TRIM47, GPD2, ADHFE1, CLEC4GP1, SCP2, H2AC8,
SCO1, CEP120, CRELD1, FOXI1, PDGFRB, RBM39, TRIM25, BAG2, ATAD3C, KRTAP19-3, AOX1, LAMB2P1, SLC22A6, CEACAM6, KCNA5, CRYAB, EDAR, YPEL5, DRC12, ARL5B, H2BC17, ANGPT4, TLX3, TUBB6, BOLA3,
FFAR2, LOC100289230, CDK18, ALDH16A1, NFIC, FABP2, ATP1B1, IL38, HMGN5, RAB5B, SOX3, ENPP1, DYNLRB2, UTRN, TRIM54, SLC16A14, RELB, IP6K3, RCN1, FUZ, TEX19, ADAMDEC1, ABCC5, ADCY3, CASKIN2
